BRD-K43126701
Homo sapiens, Harmonizome dataset LINCS L1000 CMAP Chemical Perturbation Consensus Signatures

Set type: small molecule perturbation
Association: gene-small molecule associations by differential expression of gene following small molecule perturbation
Measurement: gene expression by L1000 assay

Increased expression (186):
PLOD3, IGF2BP2, MAP2K2, GLG1, ACADVL, LY9, SLC6A8, ACO2, SNPH, CDH15, PACSIN2, IRF3, SLC9A1, PIGQ, RNF40, LDLRAP1, SIX5, SLC12A9, MOGS, TUBB3, PRKCSH, OTOR, CHST8, TRIM28, DNAJB2,
TTC38, PSEN2, CNPPD1, PRKRIP1, PCSK7, GRN, DMTN, JUND, INTS11, CIC, IRF7, TMCC2, MAN1B1, PLOD1, PDZK1IP1, KIF17, DAPK3, KIAA0930, ABCB9, TIMM44, SLC38A10, EEF2, ATP6V0A1, GTF3C1, GDPD5,
NDUFV1, SLC4A3, LONP1, DMPK, PIAS4, PRR5, LSR, NOC2L, TMEM222, CDK10, TXK, GARS1, ZIC3, XRCC6, DMWD, POLRMT, TBX19, KLF13, PBXIP1, YARS1, ACTR1A, SUN2, ASCC2, LPCAT1, USP48,
NDRG4, PIP5K1C, DOHH, SF3A2, DDAH1, TFIP11, CDK5RAP3, RNF187, RND3, LIMS2, ARFGAP3, AKAP8L, TMEM97, MYBPH, PRSS8, TMBIM6, PPM1G, SCN2B, WRAP53, MAPKAPK2, DNAJC11, CLSTN3, RABAC1, NUCB1, WHRN,
CD247, ZDHHC18, CDC34, DEPP1, ABCA2, UBXN6, PITPNC1, NCDN, TMEM158, KAZN, TSPAN4, EIF3B, C1orf159, ZNF580, SIGIRR, TIE1, XAB2, CD2BP2, ABHD17A, SRGAP3, NSUN5, SRRT, FOXO3, ZBTB17, DUS1L,
HMCES, ASB6, TMEM147, UBR4, PCGF2, PANK4, MLF2, TTC13, BBLN, LRRC47, CACTIN, WBP2, GATAD2A, IER2, LCK, GTPBP1, ATG9A, GPR50, MFN2, PRPF6, TBC1D17, HGS, PTOV1, RRP12, VPS16,
MICALL2, ABCA7, ATP5F1D, UBE2O, REX1BD, SREBF2, TCL6, TRMT1, VCL, MRM3, ECSIT, NOL3, ZBTB7A, MAP2K3, S100A12, LRRN2, COL18A1, RANGAP1, SGTA, CAMK2B, PRR14, CHRD, RUNX1, CELA3A, SEC61A1,
PKN1, BMP2, PPP1R14D, INPP5K, ADM, GAK, AGAP2, FXR2, KCTD2, CSRP1, CCDC81

Decreased expression (285):
FAS, POLR2K, ANAPC10, UBE2V2, GTF2A2, NFYB, LSM6, RPS27L, IER3IP1, COMMD10, EBAG9, LARP7, MTX2, ID2, MRPL13, C11orf58, SNRPD1, MYCBP, SNRPG, GEMIN2, TMEM14B, MRPS28, LAMTOR5, DMAC2L, GTF3C3,
TPRKB, CYRIB, LYRM2, DCLRE1C, EEF1E1, BAG2, NDUFS4, PIGP, ENY2, TM2D1, NEK7, RSL24D1, PPA2, NDUFS1, BPNT2, CHMP5, KCNK1, CD58, ETFA, MED28, PHC3, DAZAP2, GIN1, DUSP12, GRP,
TPGS2, CRYZ, METTL5, AOPEP, GABPB1, FCF1, EXOSC8, SSBP1, ZNHIT3, SNAI2, TGIF1, SELENOT, ELOC, PRKRA, EAPP, PSMA2, NSA2, CREBZF, SNRNP27, RXYLT1, PBK, SDHB, MPC2, PPCS, TRMO,
SDHC, SS18, CHMP2B, HACD1, AP4S1, ARMC1, SMC2, CNIH1, N4BP2L1, MAIP1, NFU1, ACOT13, ATG5, WASHC3, CYB5R4, POLR3K, TDP2, SELENOF, MOB4, CBFA2T2, MAD2L1, TIMM17B, SMAD4, MRPL19, RNFT1,
NDUFB3, NDUFB6, LUC7L2, NDUFC1, TMEM230, FAM114A2, MRPS33, MCTS1, PDHB, NIF3L1, MARCHF7, OIP5, NUDT6, RAN, RMI1, RWDD3, LSM8, SKIC8, GML, LSM3, SMNDC1, TUSC3, MAT2B, SEC23A, CENPN,
FASTKD3, DPM1, PIGC, UBA3, PFDN4, PMPCB, MMADHC, CDKN2C, ANKRA2, PTS, LYPLA1, YAF2, DCTN6, AUH, PHF20L1, MOCS2, KYAT3, PSMA3, CAPZA2, PSMA5, C11orf71, CFLAR, CCDC90B, OLR1, RPL15,
RPL26L1, MARCHF5, FKBP3, EED, TSPAN6, RNF138, DYM, RDX, TBL1XR1, DONSON, NUP37, PSMD10, MDH1, NDUFB4, MAGOH, S100A4, MAD2L1BP, DCAF6, CSRNP3, ACYP2, NDUFB5, ADPRM, DSG2, GDF9, CTLA4,
PEX13, MRPL35, HIGD1A, CRADD, NDUFV2, AP1AR, HAT1, NSUN6, DUS4L, ASXL2, SMIM8, GLRX3, MATR3, FZD6, RIDA, SNAPC3, RAB4A, VPS54, THG1L, SNX5, ZFAND1, DCLRE1A, KRCC1, RPP14, RPA3,
PSMA1, TIMM8B, NRAS, OXSM, MRPL42, RBX1, NAPG, EOLA2-DT, ABCD3, POLI, RPL5, CYP20A1, GTF2H5, RPRD1A, RMDN1, TANK, CASP8, HINT1, TRMT61B, NDUFAB1, RAB1A, CDKN3, MRE11, SUMO4, HEMK2,
GSTO1, ACTR10, GNAI3, TWSG1, RBMX, COPS4, CCT6B, SDHD, TP53TG1, NDUFA2, ECHDC1, PKN2, GPR87, PRDX3, SCCPDH, SRP72, HSBP1, EIF5, WARS2, GGH, BCAS2, RANBP9, CHCHD2, NAA35, ALG5,
RBFA, ASF1A, MRPL39, ZFP30, RNASEH1, CDKN2AIP, SRSF10, PIGH, THAP1, ATP5PB, MNAT1, P2RY10, MCM4, SIAH1, ELAC1, ARPC3, DGUOK, COX7B, ARHGAP24, RAD51C, GDE1, SLC25A24, ABHD3, RCN2, UBFD1,
SRSF7, TMEM126B, ABT1, TNNI3K, ID1, ZNF652, ZFHX4, TMPO, RTCA, GTF2H1
